Organism: Homo sapiens
Source: Harmonizome dataset Tahoe Therapeutics Tahoe 100M Perturbation Atlas
Set type: drug perturbation
Association: gene-drug perturbation associations by differential expression of gene following drug perturbation
Measurement: gene expression by RNA-seq

Increased expression (100):
ZFAND3, NFAT5, WAC, ELL2, ARIH1, COPA, ANKRD11, RICTOR, SAMD4A, RBM39, FMNL2, SMOC1, PUM2, MT2A, UBR5, SMURF2, UBASH3B, STAT3, TRIO, PLOD2, PUM1, RBM25, CNOT1, TRA2A, ZSWIM6,
CSNK1A1, ERO1A, SPRED2, MLLT10, STRN3, MARK3, TBC1D8, PITPNC1, PARD3, DSCAM, PTK2, ZNF207, RPS4Y1, CCNL1, CUL3, RCOR1, PPP3CA, USP36, HIVEP2, FLNB, TOP1, TFG, GLG1, ITCH, RABGEF1,
GPRC5A, ADAM17, FBXO11, MARCHF6, ITGB5, WDR43, MKLN1, MAPK8, TBL1XR1, ABL2, RAB1A, FNDC3B, GOLGA4, HELZ, DOCK5, UGCG, FOXO3, NOP58, MCL1, PTPRJ, AKAP13, PPP6R3, BIRC6, CCNY, PRRC2C,
ASXL1, NUMB, KMT2C, LPP, RPL37A, MAP4K4, SENP6, WDR20, PPP2R2A, SPAG9, MACF1, SETD5, PSME4, CFLAR, CHD1, NCKAP1, ZEB1, CTNNA1, CRIM1, SRP54, DOCK4, HIF1A, TRPC4AP, ACTN1, RBM6

Decreased expression (100):
- TXNRD1 (thioredoxin reductase 1)
- HSP90AA1 (heat shock protein 90 alpha family class A member 1)
- GRAMD1B (GRAM domain containing 1B)
- TFPI2 (tissue factor pathway inhibitor 2)
- VIM (vimentin)
- GAPDH (glyceraldehyde-3-phosphate dehydrogenase)
- FGB (fibrinogen beta chain)
- TOP2A (DNA topoisomerase II alpha)
- BICC1 (BicC family RNA binding protein 1)
- BIRC3 (baculoviral IAP repeat containing 3)
- FTL (ferritin light chain)
- ASPH (aspartate beta-hydroxylase)
- NQO1 (NAD(P)H quinone dehydrogenase 1)
- IGF2 (insulin like growth factor 2)
- FTH1 (ferritin heavy chain 1)
- HSP90AB1 (heat shock protein 90 alpha family class B member 1)
- CXCL8 (C-X-C motif chemokine ligand 8)
- ROBO2 (roundabout guidance receptor 2)
- WWOX (WW domain containing oxidoreductase)
- EFNA5 (ephrin A5)
- HDAC9 (histone deacetylase 9)
- LDHA (lactate dehydrogenase A)
- SEMA3A (semaphorin 3A)
- DST (dystonin)
- HSP90B1 (heat shock protein 90 beta family member 1)
- MKI67 (marker of proliferation Ki-67)
- CENPF (centromere protein F)
- COXFA4L3 (cytochrome c oxidase associated subunit FA4L3)
- HSPD1 (heat shock protein family D (Hsp60) member 1)
- ENO1 (enolase 1)
- PRKDC (protein kinase, DNA-activated, catalytic subunit)
- PKM (pyruvate kinase M1/2)
- SYNE2 (spectrin repeat containing nuclear envelope protein 2)
- AKAP12 (A-kinase anchoring protein 12)
- NEGR1 (neuronal growth regulator 1)
- CYP1B1 (cytochrome P450 family 1 subfamily B member 1)
- NNMT (nicotinamide N-methyltransferase)
- DYNC1H1 (dynein cytoplasmic 1 heavy chain 1)
- LAMB1 (laminin subunit beta 1)
- PDE4D (phosphodiesterase 4D)
- RAD51B (RAD51 paralog B)
- TBC1D5 (TBC1 domain family member 5)
- ITGB1 (integrin subunit beta 1)
- HSPA5 (heat shock protein family A (Hsp70) member 5)
- MAML3 (mastermind like transcriptional coactivator 3)
- AHR (aryl hydrocarbon receptor)
- BABAM2 (BRISC and BRCA1 A complex member 2)
- FGG (fibrinogen gamma chain)
- FOS (Fos proto-oncogene, AP-1 transcription factor subunit)
- SEMA3C (semaphorin 3C)
- CALM2 (calmodulin 2)
- THBS1 (thrombospondin 1)
- ACTG1 (actin gamma 1)
- SRGN (serglycin)
- TTC28 (tetratricopeptide repeat domain 28)
- TUBB (tubulin beta class I)
- FOXP1 (forkhead box P1)
- NRG1 (neuregulin 1)
- MAP1B (microtubule associated protein 1B)
- NUCKS1 (nuclear casein kinase and cyclin dependent kinase substrate 1)
- SVIL (supervillin)
- RPL4 (ribosomal protein L4)
- PABPC1 (poly(A) binding protein cytoplasmic 1)
- ETS1 (ETS proto-oncogene 1, transcription factor)
- NAMPT (nicotinamide phosphoribosyltransferase)
- ADGRG6 (adhesion G protein-coupled receptor G6)
- PTMA (prothymosin alpha)
- CCT5 (chaperonin containing TCP1 subunit 5)
- CITED2 (Cbp/p300 interacting transactivator with ED-rich tail 2)
- CBX5 (chromobox 5)
- KCNQ5 (potassium voltage-gated channel subfamily Q member 5)
- DARS1 (aspartyl-tRNA synthetase 1)
- TUBA1B (tubulin alpha 1b)
- RPL7 (ribosomal protein L7)
- YBX1 (Y-box binding protein 1)
- AK1 (adenylate kinase 1)
- ZNF804A (zinc finger protein 804A)
- CLU (clusterin)
- SPTBN1 (spectrin beta, non-erythrocytic 1)
- UTRN (utrophin)
- NCOA7 (nuclear receptor coactivator 7)
- NTN4 (netrin 4)
- TPM4 (tropomyosin 4)
- TMEM123 (transmembrane protein 123)
- FSTL5 (follistatin like 5)
- STAT1 (signal transducer and activator of transcription 1)
- IGF1R (insulin like growth factor 1 receptor)
- TPX2 (TPX2 microtubule nucleation factor)
- PTGES3 (prostaglandin E synthase 3)
- DLGAP5 (DLG associated protein 5)
- KNL1 (kinetochore scaffold 1)
- PRDX1 (peroxiredoxin 1)
- LDHB (lactate dehydrogenase B)
- RFX3 (regulatory factor X3)
- EXOC4 (exocyst complex component 4)
- YWHAB (tyrosine 3-monooxygenase/tryptophan 5-monooxygenase activation protein beta)
- STMN1 (stathmin 1)
- RNF213 (ring finger protein 213)
- HNRNPA2B1 (heterogeneous nuclear ribonucleoprotein A2/B1)
- ANLN (anillin, actin binding protein)

Gene set: Capivasertib_NCI-H2030
Capivasertib perturbation in NCI-H2030 cell line (Tahoe Therapeutics)
